# SARS-CoV MA15_Day7_None_GSE49263

Organism: Homo sapiens
Source: Harmonizome dataset GEO Signatures of Differentially Expressed Genes for Viral Infections
Set type: virus perturbation
Association: gene-virus associations by differential expression of gene following viral infection
Measurement: gene expression by microarray

Increased expression (300):
DIAPH3, CIP2A, CLEC5A, TAPBPL, PCLAF, HSPA14, DEPDC1, RXFP3, ERCC6L, MTPN, ERGIC2, MAGOHB, MRPL54, COL24A1, DAXX, TROAP, PABPC4, KIF15, NFYB, NME2, CENPW, BORA, CIAPIN1, KIF18B, GATM,
PANX1, MIS18BP1, CDCA2, TOMM20, CDCA8, PRR11, MRPS18C, PLK4, TICRR, ERGIC1, BRIP1, LRR1, NSD2, CCNE2, ARHGAP11A, KIF20B, EIF2S1, STIL, UMPS, CENPM, CSTB, PRIM1, E2F3, UBAP2, CHEK1,
KIF14, MLEC, STYX, DUSP13B, PARP16, ZNF787, ETV6, SGO2, MOGS, GRPEL1, CDKN3, KIF23, BIRC5, METAP1, THOC7, VSX2, MAB21L3, ALK, GOSR2, NEIL3, YARS2, SLC35B1, DDX39A, IL10, CASP3,
POLE, MINPP1, SRP72, PML, MRPS10, MRPL13, IGF2BP3, FOXP3, NIT2, TM9SF1, ESCO2, NMI, CCR5, SHCBP1, ATAD2, GTF2F2, PSEN1, PPIF, MRPS23, ASPM, GPC2, ERI1, SMARCC1, KIFC1, DHFR,
NANS, SCFD2, ULBP1, IFNG, EXOSC4, SFMBT1, SYT12, N4BP1, COPB1, GPR55, KNL1, RUNX2, SLC39A11, MMP2, POP4, PPP6C, CCDC86, GTF2H1, ABHD8, GLOD5, TBL2, GAS2L3, TSSK4, EEF1G, SDC3,
TUBGCP4, CENPP, UBE2N, CA13, LARP7, TXNDC5, METRN, SPCS1, CDK5R1, KCTD5, TMEM127, ENTPD7, ALG8, CMTM4, ZWINT, CASP4, KNTC1, KNG1, SLC26A6, ESD, ZNF593, ATF6, ABCF1, TBC1D7, PSMB1,
PSMA5, CNN2, VDAC2, BLVRA, HELB, STAT1, GPR31, DTNBP1, CAPZB, POLE3, GOT1, PSMA2, TOP2A, TEDC1, METTL1, MTA2, RFC4, MCM9, RIGI, KPNA2, MPHOSPH6, CDCA5, B2M, RNF121, CHAF1A,
POLR3K, FIGNL1, TLX1, UBE2Q1, SH3PXD2B, FANCM, HNRNPD, DCP2, RRM2, TNFRSF9, CUL5, HMMR, DUT, MCPH1, ZC3H7A, COPB2, CDC34, PLK1, CDC6, EIF5B, LGALS3BP, DPY19L1, DPH1, CDC25C, LARS1,
INCENP, UBR2, LACTB, ARV1, STX11, SNX12, ALDH18A1, MYO9B, COPS6, CPNE2, SNX18, CDCA3, CFB, CDV3, HASPIN, LILRB4, MRE11, SRPX2, CENPF, NDUFA10, COL3A1, CHFR, RPA2, GALR1, HAUS1,
PNO1, GTF2F1, YTHDC2, KMT5A, INTS2, DNAJC16, DSN1, PCNA, PIGA, XRCC3, HYLS1, TPRKB, NHP2, PSMD9, OIP5, CCNB1, TG, FAAP24, NOX3, IL12RB1, ZBTB1, NMT1, GALNT17, TRIOBP, MASTL,
POLR1G, EDEM1, NCAPG, CKS1B, COX7A2, FHL2, IGBP1, RCAN3, PSMD11, SLC15A3, EFHD2, CIAO2A, BUB1B, CARS1, NBEAL2, SLC35F2, C8orf76, AUNIP, CHTF18, EZH2, FANCD2, RPP30, OXSM, NUP107, ZCCHC9,
TIPIN, GINS1, ZBTB7B, POLQ, ORC1, NUP160, SECTM1, DNAJC5, COL9A3, NCAPH, HMGB2, NPLOC4, DBNL, SMC6, MELK, CSTF2, IMPG2, GINS2, EIF2S3, WASHC3, NRCAM, MED14, KPNA3, LMNB1, RFC5

Decreased expression (300):
PRKAA2, KIF27, MEIS2, REV3L, COL20A1, GSTM5, BMP3, COLQ, HR, DGKG, DGKB, CLCN2, IMPACT, EPHX1, MAPK3, ANK1, ZSCAN12, NAP1L5, RUSF1, ITGA8, ECM2, PTK2, TOM1L2, SOX6, SPPL3,
TPRA1, SLC1A2, SQOR, SNX33, OGN, CYP4F3, CPM, RRAGD, WDTC1, MCAT, CC2D2A, AMOT, NDRG3, TMCC3, PHLDB1, ABHD4, SDC2, IGSF1, EDNRB, DIXDC1, KIAA0040, NRP1, ARL15, AKTIP, ADAMTS5,
PDLIM1, INHA, TXNRD3, ZNF395, ZBTB44, TRPC3, PHKG1, MAP3K3, TBC1D15, ZNF471, ZNF35, LIN52, NXT2, FBXL7, EPHX3, TRIM35, MAP3K11, FTO, EID2B, C1orf216, SREK1, FBXO40, CD9, NPDC1, APBB3,
ACBD4, SRR, ANKRD40, ZNF91, CDH12, GREM2, MAPK12, PPP1R37, ETV1, PTPDC1, PLEKHB1, ADHFE1, RPL10, FBXL3, HMCN1, FGD5, MECP2, RNF186, GSTK1, PARD6G, ANGPT2, LTBP4, TBC1D9B, CNIH3, CRAT,
NTN3, NR3C2, SLC1A5, TMEM41B, PRICKLE1, CYP2S1, GID4, DOCK4, EML3, HSD17B4, AMHR2, SLC24A3, KLF12, AHR, PCGF2, PRORP, EEF1A2, SCRN1, THNSL2, PPM1K, GNE, LSM14A, ADAMTSL5, OR6B3, VTN,
TMED4, PCIF1, BICD2, EMC6, RIT1, BRAF, FGFRL1, EZR, TSC2, ZDHHC14, SAP18, ANKZF1, LAPTM4B, SLC48A1, HOXA1, ATN1, NFIC, RREB1, SH3GL2, POLR3GL, SDHA, POGLUT3, DHRS13, LOC730159, COBL,
MRPS31, PPM1A, RAMP2, PLEKHA1, PRELP, JAK1, RAB3A, SERTAD2, TMEM218, CRELD1, COMMD3-BMI1, SUN1, B3GALNT2, FBXO11, SVIP, NIPBL, OSBPL5, TNXB, NDUFB4, ARHGAP12, PRRC2B, SON, CCDC191, CPNE5, BSDC1,
PCYOX1, APPBP2, ETS2, RBP1, RAPGEF4, NCK2, NKD2, NOL3, STK25, PPM1B, KDM6B, PURB, RNASE4, ATP6V1C2, SNRK, ZNF579, RASSF6, NDUFB8, ACOX1, ITPR1, AASDHPPT, EMC10, TBX1, ZBTB46, SMOC1,
BAMBI, ENG, DAPK2, KIFAP3, CTF1, PPM1F, SGCE, ARNT, TSR2, GATAD2B, ARHGEF11, SNX16, NCOA2, SNPH, SC5D, BPHL, CTNNB1, PLXDC1, GHR, SGSM1, TMEM121B, CTNNA1, LRRC1, MOSMO, ANXA5,
SYBU, CYP8B1, IRS1, KDM4B, KCNA5, CCPG1, GRIK4, TRNAU1AP, CRYM, OLFML2A, QDPR, GKN1, ADAMTSL1, ARRDC3, NLRP6, RABGGTA, C5orf24, SYNM, NPEPL1, GLT8D1, RNPEPL1, P4HTM, KANSL3, TMTC2, INSR,
ZFR2, MMUT, VKORC1, PLA2G4E, DNAJC30, TAL1, RXRA, SREBF2, KIAA1549, DHX40, LRFN3, DACT2, PPP3CA, AK3, RNF144B, FITM2, ITSN1, RPL7, EHD4, GNAQ, CLK1, KCNK3, ARAP3, OVGP1, ATRX,
SLC22A14, KLF14, ZNF608, MBNL2, DBNDD2, MOCOS, PCSK6, NHLRC2, FAM3A, CNTN4, PMP22, CAND1, FMO1, VANGL2, NUCB1, SLC35A5, ENTPD8, FAM76A, CYP2J2, MGST1, CCDC117, SCRN3, TMEM59, CDH5, INCA1

Study: GSE49263
Link: http://www.ncbi.nlm.nih.gov/geo/query/acc.cgi?acc=GSE49263
